CPC014 SKB 24H-s1003-10.0
Homo sapiens, Enrichr library LINCS L1000 Chem Pert

Set type: genes differentially expressed after treatment with a drug or compound
Resource: https://clue.io/

Up-regulated or higher (89):
- AKT1 (AKT serine/threonine kinase 1)
- ALG6 (ALG6 alpha-1,3-glucosyltransferase)
- ANXA11 (annexin A11)
- AOX1 (aldehyde oxidase 1)
- APRT (adenine phosphoribosyltransferase)
- ASCC3 (activating signal cointegrator 1 complex subunit 3)
- ATP4B (ATPase H+/K+ transporting subunit beta)
- ATP6V1E1 (ATPase H+ transporting V1 subunit E1)
- ATXN7L1 (ataxin 7 like 1)
- BABAM2 (BRISC and BRCA1 A complex member 2)
- BBX (BBX high mobility group box domain containing)
- BHLHE40 (basic helix-loop-helix family member e40)
- BIRC2 (baculoviral IAP repeat containing 2)
- BRD4 (bromodomain containing 4)
- C11orf71 (chromosome 11 open reading frame 71)
- CAND1 (cullin associated and neddylation dissociated 1)
- CD68 (CD68 molecule)
- CHAT (choline O-acetyltransferase)
- CIAO3 (cytosolic iron-sulfur assembly component 3)
- CREB3L1 (cAMP responsive element binding protein 3 like 1)
- CREBBP (CREB binding lysine acetyltransferase)
- CRHR1 (corticotropin releasing hormone receptor 1)
- CTAGE11P (CTAGE family member 11, pseudogene)
- CYB5R2 (cytochrome b5 reductase 2)
- DDX18 (DEAD-box helicase 18)
- DHRS9 (dehydrogenase/reductase 9)
- DMD (dystrophin)
- DNAJC22 (DnaJ heat shock protein family (Hsp40) member C22)
- DRAM1 (DNA damage regulated autophagy modulator 1)
- DYRK1B (dual specificity tyrosine phosphorylation regulated kinase 1B)
- EDNRA (endothelin receptor type A)
- ENPP4 (ectonucleotide pyrophosphatase/phosphodiesterase 4)
- EPS8 (EGFR pathway substrate 8, signaling adaptor)
- FAM222B (family with sequence similarity 222 member B)
- GAA (alpha glucosidase)
- GAPDH (glyceraldehyde-3-phosphate dehydrogenase)
- GNPDA1 (glucosamine-6-phosphate deaminase 1)
- GZMB (granzyme B)
- HRC (histidine rich calcium binding protein)
- IDH1 (isocitrate dehydrogenase (NADP(+)) 1)
- IDH2 (isocitrate dehydrogenase (NADP(+)) 2)
- IDS (iduronate 2-sulfatase)
- IFNA2 (interferon alpha 2)
- IFT74 (intraflagellar transport 74)
- ITGB3 (integrin subunit beta 3)
- JUN (Jun proto-oncogene, AP-1 transcription factor subunit)
- KAT7 (lysine acetyltransferase 7)
- KHDRBS3 (KH RNA binding domain containing, signal transduction associated 3)
- KIF15 (kinesin family member 15)
- LINC00472 (long independently transcribed non-coding RNA 472)
- LSM14A (LSM14A mRNA processing body assembly factor)
- MAU2 (MAU2 sister chromatid cohesion factor)
- MCOLN1 (mucolipin TRP cation channel 1)
- MSX1 (msh homeobox 1)
- MYO9B (myosin IXB)
- NALF2 (NALCN channel auxiliary factor 2)
- NOL3 (nucleolar protein 3)
- NPAS1 (neuronal PAS domain protein 1)
- NPBWR2 (neuropeptides B and W receptor 2)
- NPEPL1 (aminopeptidase like 1)
- NR2F6 (nuclear receptor subfamily 2 group F member 6)
- PKLR (pyruvate kinase L/R)
- PMP22 (peripheral myelin protein 22)
- PMPCA (peptidase, mitochondrial processing subunit alpha)
- PNLIPRP2 (pancreatic lipase related protein 2 (gene/pseudogene))
- POP4 (POP4 ribonuclease P/MRP subunit)
- PPIB (peptidylprolyl isomerase B)
- PPIC (peptidylprolyl isomerase C)
- PPID (peptidylprolyl isomerase D)
- PPP1R17 (protein phosphatase 1 regulatory subunit 17)
- PRLH (prolactin releasing hormone)
- PRY (PTPN13 like Y-linked)
- PTPRF (protein tyrosine phosphatase receptor type F)
- RAE1 (ribonucleic acid export 1)
- RARB (retinoic acid receptor beta)
- REEP4 (receptor accessory protein 4)
- RPA1 (replication protein A1)
- RREB1 (ras responsive element binding protein 1)
- RTN2 (reticulon 2)
- SPTAN1 (spectrin alpha, non-erythrocytic 1)
- ST3GAL6 (ST3 beta-galactoside alpha-2,3-sialyltransferase 6)
- TCERG1 (transcription elongation regulator 1)
- TMED10 (transmembrane p24 trafficking protein 10)
- TSR3 (TSR3 ribosome maturation factor)
- WNT7A (Wnt family member 7A)
- WSB2 (WD repeat and SOCS box containing 2)
- ZNF821 (zinc finger protein 821)
- ZNF862 (zinc finger protein 862)
- ZNF91 (zinc finger protein 91)

Down-regulated or lower (78):
ABCB6, ABCC6, AKR1C3, ALDH1A2, ANK2, ANKRD12, AP2B1, ARG1, ATG5, ATMIN, ATN1, BCL6, BNIP3, BTF3P11, CACNA1I, CALCRL, CALD1, CCDC15, CCKAR, CCNB2, CD81, CDC14B, CDC20, CDKN1A, CEBPZ,
CEP97, CFLAR, CIRBP, CLN3, CLU, COPS2, COPS8, CYP3A4, DOCK6, DPY19L1, EFCAB11, EIF1AX, ELOC, ENPP1, EP300, EPAS1, EPB41L1, FAM149B1, FASTKD5, FRMPD1, GNL2, GSTM1, GYPA, HIF3A, HS3ST3A1,
IDH2, IMPDH1, ISG20L2, KCNMA1, KHSRP, KIAA0753, LAMB4, LHCGR, LMF2, MAB21L1, MLNR, MRPS16, MTCL1, MTCL2, MTMR8, MYC, OPRM1, PRKCI, RREB1, SLC26A1, SPATA6, TAX1BP1, TGM2, TMT1A, TNFRSF21,
WDR83OS, WSB1, ZMYM2
